Organism: Homo sapiens
Source: Harmonizome dataset LINCS L1000 CMAP CRISPR Knockout Consensus Signatures
Set type: gene perturbation
Association: gene-gene associations by differential expression of gene A following perturbation of gene B
Measurement: gene expression by L1000 assay

Increased expression (249):
SLC75A1, LGALS1, SERPINE2, JPT1, S100A10, PCNA, MT1E, HSD17B11, SOX9, FOLR1, TM4SF1, VAMP8, NR4A2, SRGN, LAPTM4B, NIBAN1, CX3CR1, TNFRSF10B, CTNNAL1, NUSAP1, DSP, MMP1, FSTL1, CTSG, SLC34A2,
MYO6, STK10, DHRS2, YTHDF1, COPS7A, DKK1, TNFRSF12A, PDLIM4, CRABP2, TACSTD2, APOD, PPT1, RPS4Y1, REEP1, IFITM2, SFTPB, KRT18, PLK2, TFPI2, SNRPB, LTF, PXDC1, ARHGAP29, ZFP36L1, GDF15,
PDZK1IP1, ARID4A, ADAMTS1, ECM1, MMP7, MCUR1, TPSAB1, LCN2, ATP5ME, LAT2, SH2B3, HOPX, MT1H, TMEM45A, SOAT1, FN1, CTH, NEU1, H1-0, GNG5, PAPSS2, POLR2I, MT2A, LMO2, PCLAF,
TYMS, EEF1A2, IL13RA2, DUSP3, AHR, DLK1, SFTPA2, QPRT, MAP4K4, ARHGDIB, TIMP1, CLPX, CD93, LAMC1, IFI30, APLP2, SPRED2, SST, LCP1, SLC43A3, DNAJC12, ATP5F1E, EI24, DNALI1, SLC2A3,
H2AX, NPY, PKM, SERPINA1, NNMT, TRIB3, HS2ST1, KRT7, PGC, ATG3, CHAC1, TNIK, TRAPPC4, ADGRG6, S100A11, REEP5, TPI1, SERHL2, BEX3, KDM5D, P4HA1, LSM5, CLU, IFITM3, SAMSN1,
LST1, ATP6V0E1, CTSE, SCG5, TMEM147, SLCO4C1, SFXN3, C1orf54, EFNA1, GPX1, HSPA1A, MT1HL1, GEM, SLC16A4, MEIS2, NDUFC1, NMU, SERPINB6, TEX10, ALOX5AP, MB, TOB1, AGT, MT1F, SFTPD,
NR4A1, CITED2, BMERB1, HERC5, QSOX1, USP32P2, CTBS, ATF3, COG2, GOLM1, GRAMD1C, SDC4, EMP3, IFNGR2, PHC2, SLC20A1, MLPH, EHD4, DPP4, ZBTB20, GMPR, KRT14, KRT10, GNG10, MOK,
SLC3A1, ENO1, SQSTM1, SMURF2, TRAPPC3, HLA-B, PKIG, MT1G, SRPX, RPL10, ARPC4, FST, UROD, PLIN2, NPTX2, IFT46, TMSB15A, QDPR, KLF10, PBLD, PFKM, APMAP, DNAJB14, ATP5MG, REG1A,
TRAF4, SPATS2L, RGS2, RAB17, JUND, IER5, DEGS1, DYNLL1, SSR4, P4HB, LGALS3, SLC5A6, IVD, NRIP3, S100A14, GSTA4, CFB, BLTP2, BAMBI, CD63, NETO2, GPX4, TNFSF9, DACH1, JCHAIN,
MXRA7, SERPINB2, FOSL2, DUSP5, RUNX1, IRF7, ICAM2, C1orf50, BLVRB, SLC4A4, RNASE2, FABP7, PDZK1, DEFB1, ZFAND6, DLX2, PLAAT3, SPINK2, PON2, KRT8, RPS27L, GRB7, SC5D, YRDC

Decreased expression (249):
PALLD, AKR1C3, MMP12, CIAO3, FABP4, CXCL9, AUTS2, GLUL, CD44, NELL2, ALDH5A1, RFC5, AKR1C2, MFAP5, OLFM1, ROBO1, MNAT1, GPX2, PIR, DLX5, NEBL, IDO1, SEMA3C, LGR5, AKR1C1,
ACKR3, SLC25A13, GZMA, HNRNPA3, ABLIM1, HSPA2, RGCC, RARRES2, TMT1A, HACD3, ITGA6, TIMM9, TMPRSS4, MSH6, LTBP2, SLC38A1, GCH1, MAP7, HMGB1, CDK14, ALDH1A1, ADAM28, PIK3IP1, HSPH1, ITM2C,
RPIA, UGP2, DOCK9, ADAMDEC1, DENND1B, NCK1, RFC3, ERAP2, PIK3R1, AEBP1, XIC, AKAP11, DIPK1A, KLF5, CFH, CCNB1, SYT1, CUX1, ETS2, ZBTB16, CLIC5, TIMP3, SERINC5, NTRK2, MSH2,
ZNF423, ASCL1, CALB1, APOL1, KPNA3, MYH11, TSPAN7, IPO5, TAGLN, LMO3, MYB, FZD5, SDC2, PLN, CST1, BCL11B, PCDH9, AKR1B10, CD38, DACT1, GATAD1, CCNA2, VPS51, SFRP4, SLC16A1,
ISG20, SUCLA2, SLCO4A1, TMEM47, ADA, EIF4G1, SLC14A1, SMC1A, ZFHX3, CHST2, ZMYM2, ESRP1, SPTBN1, LEFTY1, PBK, ZC3H13, RBM39, FBN1, TFF3, TRAF5, SLC7A1, CCN2, FERMT1, ACOT7, DSG3,
MAP2K6, DDX3X, EIF6, FKBP5, FGFR2, DYNC1I1, HEPH, RCBTB1, PLA2G7, PTGER3, SAP18, NUP107, DDR2, GTF3A, TFDP1, MECOM, CFD, CALD1, DCLRE1C, FOXO1, RARRES1, TERF1, TP63, EIF2S3, PIP5K1B,
AZIN1, BUB1, EHF, DLGAP5, MCF2L, SERPINB5, STK26, MAD2L1, IGF1, SLC7A8, VSNL1, TMEM260, INA, UPK1B, PLPP1, LRP4, ANGPT1, SYNJ2, MATR3, STK39, PI4KA, PAX5, ZNF318, GNAQ, TCF4,
S100P, TPD52, MMP10, ECM2, BCR, NMD3, GBP1, ABHD6, TRIM22, GALNT12, BCLAF1, ANOS1, FIS1, MPHOSPH8, ESD, KRT20, RGS5, ZWILCH, POLR1D, ALDH3A1, ASPN, TFRC, TRAPPC2, FMO3, CD2,
RIMS3, PWP1, POSTN, HCP5, SLC2A1, GNA13, SLC26A2, STEAP1, COG5, EFEMP1, FZD10, ZKSCAN1, BCL2L2, PEBP1, CXCL11, SERPINB3, TDRD3, PI3, CALML4, CANX, NDRG2, PPBP, CCR5, CMAHP, PRELP,
MCCC2, CNTNAP2, RBMX, SLAMF7, COL14A1, GPR143, CD52, NAV2, SERPINB8, RSRC1, QRSL1, BCL11A, NDC80, HECTD4, UXT, ZNF589, CD8A, SULF1, TXNIP, ZBTB1, PNN, ASAP2, ADAP1, RIMBP2

Gene set: ITPK1
inositol-tetrakisphosphate 1-kinase.  (NCBI Entrez Gene Database, 3705)
Link: https://ncbi.nlm.nih.gov/gene/3705
